CPC005 MCF7 24H-calyculin a-10.0
Homo sapiens, Enrichr library LINCS L1000 Chem Pert

Set type: genes differentially expressed after treatment with a drug or compound
Resource: https://clue.io/

Up-regulated or higher (64):
- OGFOD1 (2-oxoglutarate and iron dependent oxygenase domain containing 1)
- MEAK7 (MTOR associated protein MEAK7)
- ZP2 (zona pellucida glycoprotein 2)
- UCP3 (uncoupling protein 3)
- REEP4 (receptor accessory protein 4)
- AGPAT1 (1-acylglycerol-3-phosphate O-acyltransferase 1)
- PIGF (phosphatidylinositol glycan anchor biosynthesis class F)
- ZNHIT1 (zinc finger HIT-type containing 1)
- KIAA0509
- FOXC2 (forkhead box C2)
- CACNG4 (calcium voltage-gated channel auxiliary subunit gamma 4)
- OPRM1 (opioid receptor mu 1)
- L1CAM (L1 cell adhesion molecule)
- PPFIBP2 (PPFIB scaffold protein 2)
- ZNF839 (zinc finger protein 839)
- TOR1AIP1 (torsin 1A interacting protein 1)
- PDE4DIP (phosphodiesterase 4D interacting protein)
- ZRSR2 (zinc finger CCCH-type, RNA binding motif and serine/arginine rich 2)
- TCP10L3 (t-complex 10 like 3 (pseudogene))
- ZNRF4 (zinc and ring finger 4)
- ZNF93 (zinc finger protein 93)
- PKLR (pyruvate kinase L/R)
- ZNF148 (zinc finger protein 148)
- SLC26A1 (solute carrier family 26 member 1)
- AOX1 (aldehyde oxidase 1)
- POLR1HASP (POLR1H antisense, pseudogene)
- ZNF84 (zinc finger protein 84)
- PCBD1 (pterin-4 alpha-carbinolamine dehydratase 1)
- HUNK (hormonally up-regulated Neu-associated kinase)
- PGAM1 (phosphoglycerate mutase 1)
- POLR2I (RNA polymerase II subunit I)
- ZZEF1 (zinc finger ZZ-type and EF-hand domain containing 1)
- NPEPL1 (aminopeptidase like 1)
- RERE (arginine-glutamic acid dipeptide repeats)
- PPP2R5C (protein phosphatase 2 regulatory subunit B'gamma)
- HAVCR1 (hepatitis A virus cellular receptor 1)
- ZBTB3 (zinc finger and BTB domain containing 3)
- PGGT1B (protein geranylgeranyltransferase type I subunit beta)
- GPRASP3 (G protein-coupled receptor associated sorting protein family member 3)
- PWP1 (PWP1 homolog, endonuclein)
- KIDINS220 (kinase D interacting substrate 220)
- LPGAT1 (lysophosphatidylglycerol acyltransferase 1)
- RREB1 (ras responsive element binding protein 1)
- GRIN1 (glutamate ionotropic receptor NMDA type subunit 1)
- PPCDC (phosphopantothenoylcysteine decarboxylase)
- PPIA (peptidylprolyl isomerase A)
- DDX31 (DEAD-box helicase 31)
- KRT4 (keratin 4)
- NUP85 (nucleoporin 85)
- LOX (lysyl oxidase)
- TM4SF1 (transmembrane 4 L six family member 1)
- ZSCAN32 (zinc finger and SCAN domain containing 32)
- LAMB4 (laminin subunit beta 4)
- RPA1 (replication protein A1)
- IL16 (interleukin 16)
- MBNL1 (muscleblind like splicing regulator 1)
- CACNG5 (calcium voltage-gated channel auxiliary subunit gamma 5)
- KDM4A (lysine demethylase 4A)
- YME1L1 (YME1 like 1 ATPase)
- RASGRP2 (RAS guanyl releasing protein 2)
- ITGB2 (integrin subunit beta 2)
- TMT1A (thiol methyltransferase 1A)
- DTNA (dystrobrevin alpha)
- RGS10 (regulator of G protein signaling 10)

Down-regulated or lower (64):
- GREM1 (gremlin 1, DAN family BMP antagonist)
- FIS1 (fission, mitochondrial 1)
- FXR1 (FMR1 autosomal homolog 1)
- AGRN (agrin)
- ENSA (endosulfine alpha)
- DHRS2 (dehydrogenase/reductase 2)
- DPT (dermatopontin)
- RPS6 (ribosomal protein S6)
- APC2 (APC regulator of Wnt signaling pathway 2)
- CLIC4 (CLIC family member 4)
- EVA1B (eva-1 homolog B)
- COPB2 (coat protein complex I subunit beta 2)
- DSCR4 (Down syndrome critical region 4)
- CAPN3 (calpain 3)
- CHRNB1 (cholinergic receptor nicotinic beta 1 subunit)
- HPRT1 (hypoxanthine phosphoribosyltransferase 1)
- LSR (lipolysis stimulated lipoprotein receptor)
- BCAT1 (branched chain amino acid transaminase 1)
- PSME2 (proteasome activator subunit 2)
- DCUN1D4 (defective in cullin neddylation 1 domain containing 4)
- EPX (eosinophil peroxidase)
- CPS1-IT1 (CPS1 intronic transcript 1)
- PLS1 (plastin 1)
- SBSPON (somatomedin B and thrombospondin type 1 domain containing)
- HADHB (hydroxyacyl-CoA dehydrogenase trifunctional multienzyme complex subunit beta)
- LMF2 (lipase maturation factor 2)
- ABHD2 (abhydrolase domain containing 2, acylglycerol lipase)
- GAB2 (GRB2 associated binding protein 2)
- CD7 (CD7 molecule)
- ERAL1 (Era like 12S mitochondrial rRNA chaperone 1)
- BTC (betacellulin)
- ESS2 (ess-2 spliceosome associated protein)
- CGREF1 (cell growth regulator with EF-hand domain 1)
- COIL (coilin)
- CIB2 (calcium and integrin binding family member 2)
- RAP1GAP (RAP1 GTPase activating protein)
- NOSIP (nitric oxide synthase interacting protein)
- ESRRA (estrogen related receptor alpha)
- ST3GAL5 (ST3 beta-galactoside alpha-2,3-sialyltransferase 5)
- DPP4 (dipeptidyl peptidase 4)
- DLK2 (delta like non-canonical Notch ligand 2)
- ADCK2 (aarF domain containing kinase 2)
- LBR (lamin B receptor)
- SIRT5 (sirtuin 5)
- RETREG2 (reticulophagy regulator family member 2)
- CFLAR (CASP8 and FADD like apoptosis regulator)
- BID (BH3 interacting domain death agonist)
- EXOC2 (exocyst complex component 2)
- IDH2 (isocitrate dehydrogenase (NADP(+)) 2)
- CPS1 (carbamoyl-phosphate synthase 1)
- ZNF79 (zinc finger protein 79)
- CIZ1 (CDKN1A interacting zinc finger protein 1)
- ARHGEF3 (Rho guanine nucleotide exchange factor 3)
- GTF2H3 (general transcription factor IIH subunit 3)
- DFFB (DNA fragmentation factor subunit beta)
- CPNE3 (copine 3)
- CLTA (clathrin light chain A)
- TOPBP1 (DNA topoisomerase II binding protein 1)
- ASPH (aspartate beta-hydroxylase)
- DHRS12 (dehydrogenase/reductase 12)
- CALR (calreticulin)
- MEF2C (myocyte enhancer factor 2C)
- CPSF7 (cleavage and polyadenylation specific factor 7)
- ARPC4 (actin related protein 2/3 complex subunit 4)
